BRD-K75806288
Homo sapiens, Harmonizome dataset LINCS L1000 CMAP Chemical Perturbation Consensus Signatures

Set type: small molecule perturbation
Association: gene-small molecule associations by differential expression of gene following small molecule perturbation
Measurement: gene expression by L1000 assay

Increased expression (259):
C2CD2L SEPTIN6 ZER1 SNPH MPP1 MARCHF2 IGLL1 BCL11A GNG7 PCBP3 CCDC81 WFS1 ARHGEF18 PRR5L RALGPS1 RIMS3 MYT1L HIF3A DOK4 BLCAP GNG3 REEP2 CDK5R2 DUSP26 KCNAB2
LLGL2 ADA PRDM2 TARDBP SLC1A1 NPY PWWP3A NUP133 LIMS2 KIF1A DMTN INPP5A PLA2G15 SQOR KIF5C ANKRD46 CEBPA RASGRP2 WIPF2 DPYSL4 FOXO4 ADAMTS7 AP3B2 TMCC2 TCL6
MARCHF8 CYTH1 CEP104 ARHGAP44 AKR1A1 NDUFS7 CAMK2G PEBP1 NRDC XK SLC9A6 ELAVL3 NDRG3 JPT1 TSPOAP1 RAD9A RSAD2 CDKN2D KIF3C PTPRN ASRGL1 PAIP2B STMN2 STIMATE PCSK1N
MYD88 GCG NCAN RPP38 KIAA0586 MARK4 FAM117A CORT BAHCC1 WASF1 AGTPBP1 IDH1 KRT3 GIT1 THRA GALNT3 RAG1 PHF21A AMPD2 RHAG NR3C2 LRRN2 ISG15 CEACAM21 HIC2
PPFIA3 MKNK1 PPIA RAB11FIP1 CEP43 RTN3 LIN7B PCYOX1L LTK CDC34 CTRL LRCH4 PTPN1 KLK1 AAMDC MAP2K2 NSD3 DNTT RPL7A IFI30 UBE4B MED9 CIITA ACOT7 POLR2L
CFL1 NDUFV1 MAN1A1 PIAS4 GDAP1L1 INTS11 FBXO34 FAAH GPD1L IDH2 CYP46A1 PDS5B INS FAM171A1 SPINT2 MAP1A MAGED1 LAIR1 VPREB1 HERC5 DPP6 NCKAP1L HPCAL4 PPP1R14D TBXA2R
P4HA2 SLC25A14 CDH22 ZNF506 TLN2 PINLYP S100A14 ARID3B ATF7IP2 PLA2G1B LEFTY1 FAM53C COL11A1 ELAVL4 PIP5K1C TNS1 ADCY8 SLC9A1 APC2 MAST3 CTNNBIP1 CNPY4 BSPRY RAP1GAP AGAP2
SULT4A1 ATG2A GNAO1 MSRB1 TTC13 RBM38 UBE2O TMEM35A TUBB4A SH3GL3 CBX7 CEACAM1 BSCL2 GPR6 TSPYL5 TUFT1 P2RX1 RAB3A SNAP91 WRAP73 PLS1 VAV3 PLCH2 PNPLA2 VAV1
RASSF7 TRPM4 MYL1 GMPR BAHD1 CA4 INA SLITRK2 NINJ2 NOC2L AREG SYP TSPAN7 KDM5B TREM1 ATP13A2 SCAMP2 RGS9 GAD2 TUBBP5 KLHL26 SLC4A1 APLP1 SLC15A2 SCAMP5
ARHGAP33 PLCXD1 LDB3 RPS14 HSD17B6 RBBP5 CELF3 PLPPR3 SYCP1 FIG4 PTGDR ARPP21 DLGAP5 OSGIN1 ARID3A NLRP3 OTUD3 BORCS6 CD177 LILRA4 TNRC6B NOSIP TMEM53 INTS8 JCAD
FURIN C21orf91 BCL11B EIF4EBP2 FGFR3 ALOX5 ABCA7 PPP6R1 ERBB4

Decreased expression (208):
TIMP1, TRAF1, UTP25, TMEM185B, BHLHE40, TPBG, EWSR1, MYC, NFKB1, EPS8, SREK1, C6orf15, RAN, FOXD1, IL27RA, TYMS, FHL2, CD63, GUCY1B2, PRDM13, NAB1, CHRNA9, RELB, TFPI, ERBIN,
NFE2L3, OSMR, HEXA-AS1, DKK1, TRIM45, LIF, FGF5, RGL2, GDNF, F2RL2, ASB9, PTPN12, PMF1, ARHGEF40, MCTP1, PLA2G4A, YAP1, STAG1, TM4SF1, RBM28, GPR87, KRTAP1-3, REV1, FEZ2, THBS3,
IL6ST, HNRNPD, SCCPDH, EGFR, NUBP1, GTF3C2, KRT33B, MARCHF6, PFKFB4, HOXA10, TSKU, ZC3H7A, DUSP12, GNGT1, HNRNPDL, TSR1, REV3L, ARID5B, NAP1L1, ABCA12, DCHS2, DNAJC17, HTR1B, NPPC, IGFBP6,
FLVCR2, DCLRE1A, U2SURP, PPCS, HERC2P3, SEC14L3, SLC25A42, STRA6, SNRPE, TNN, FGF20, ACVR1, MET, MRPS18B, ANGPTL7, TNFAIP1, KRTAP4-7, DYM, CRTAP, SLC4A10, TTC31, GJC1, SUSD5, H4C7, RPL23AP32,
GNG13, CCDC91, FASTKD3, SCARB2, MDFIC, USH2A, CAPZA1, PXDC1, CXCL13, POLR3E, RRP15, ACADL, ATXN3L, ZKSCAN8, TRIP13, SS18, ITPRID2, CFH, TNFRSF9, SHMT1, ELK3, ARHGEF5, INTS14, TFPI2, GSDME,
CYREN, TEX28, HHAT, RPS6KA6, TRPC5, SMAD3, FOXC2, ZNF343, RXRG, CDKN2C, DNAJB12, PHF10, RORC, NPBWR2, TCHH, BIRC3, NPTX1, TMEM208, MRE11, AKR1D1, TWIST1, BTF3, KRTAP2-4, DXO, GRB10,
PODNL1, IL37, ARSJ, ROR2, CD58, SAV1, WDR45, PIEZO2, AKAP8, LAMB2, PBOV1, PCDH11X, OLAH, CXCL14, PSMD7, ATF1, NUDT13, DCBLD2, SNUPN, SLC5A4, PRKAG1, TNFRSF10B, MDK, IGF1R, EXO5,
IFNGR2, FAM86C1P, CPS1, DCHS1, CYP7B1, GLB1L, EMP3, PAGE1, HNRNPR, CD34, ADCY3, PLPP2, LGALS13, LCE2B, CNTN5, RPS27L, CDK17, MYO1E, RAMP2, CYP2U1, GABRP, LAMB1, MRPS30, PLP2, PDE1A,
CD302, WIPF1, EMID1, CCDC102B, TNS2, MTMR2, FGF2, C1QL1
